Organism: Homo sapiens
Source: Enrichr library LINCS L1000 Chem Pert
Set type: genes differentially expressed after treatment with a drug or compound
Resource: https://clue.io/

Up-regulated or higher (173):
JARID2, PIK3CD, STC1, HMGCS1, PRDX2, METRN, TKTL1, VAMP1, CFD, GSTA4, CDKN1A, CAP1, RPS6KA1, CALD1, VAMP7, CADM1, FKBP1B, STXBP1, DNAJB9, NEU1, SPINK2, TNC, CCNG2, DSE, H2AC6,
GNS, H2BC5, ISYNA1, FADS2, ADCY9, PALLD, C14orf132, ACLY, PLEKHB1, PRAF2, AMDHD2, TAX1BP1, FAM117A, ID2, TRIB2, GNAI2, YPEL5, NUPR1, SNN, MT1X, MLF1, MT1H, PRR7, SIGIRR, ENAH,
GLRX, HSPA1A, SLC6A8, STAT1, TNNT1, GOLGA8A, ALDOC, INSIG1, LIPA, MT2A, CD14, MIR22HG, TMEM135, HMG20B, UAP1L1, TUSC3, CHGB, TOB1, SRSF6, SMARCD3, BZW2, CARMIL1, IDH1, DNAJB1, PCMT1,
VWA5A, GABBR1, PSPH, SQSTM1, OAT, MAP1LC3B, MXI1, SELENOP, PBXIP1, RTN3, IFT57, TRAK2, MAF, H4C8, LUM, SPTSSA, VAT1, AKR1A1, CHGA, TSPYL5, DBN1, CITED2, CHMP1B, ENO2, IFI30,
EPB41L3, SSR3, MAFB, TSPAN13, LGMN, HBP1, IFI6, L1CAM, PAPSS2, PDPK1, RAB29, TUBA1A, PLA2G2A, MAN2B1, PRKAR2B, SCPEP1, GRN, TSPAN4, STX1A, RTN2, STOM, SAT1, CLEC2B, MKNK2, ASAH1,
ALDOA, TSPYL2, TIGAR, COL21A1, PSAP, CAB39, FOXO4, ATP6V1D, NEAT1, RAB4A, FUCA1, GULP1, TUBB2A, GAS1, CALM1, PCSK1N, TFAP2B, BLVRA, TUBB2B, CTSL, PEPD, DMXL2, SERPINE2, SFRP1, MLXIP,
CDKN1C, CRABP1, ABCB6, SLC39A14, RAD9A, TPP1, SNX2, FLNA, LRCH4, LPCAT1, MICB, FADS3, AOX1, NHERF1, NPC2, FADS1, LPIN1, PLA2G15, OLFM1, SULT1A1, RIMS3, H1-2, IL13RA2

Down-regulated or lower (146):
- ABCE1 (ATP binding cassette subfamily E member 1)
- ACSL5 (acyl-CoA synthetase long chain family member 5)
- ADGRE5 (adhesion G protein-coupled receptor E5)
- ADIRF (adipogenesis regulatory factor)
- AKR1C2 (aldo-keto reductase family 1 member C2)
- AKR1C3 (aldo-keto reductase family 1 member C3)
- ALCAM (activated leukocyte cell adhesion molecule)
- ALDH3A1 (aldehyde dehydrogenase 3 family member A1)
- ALDH5A1 (aldehyde dehydrogenase 5 family member A1)
- ANK3 (ankyrin 3)
- ANP32B (acidic nuclear phosphoprotein 32 family member B)
- ANXA1 (annexin A1)
- ANXA10 (annexin A10)
- ARHGEF2 (Rho/Rac guanine nucleotide exchange factor 2)
- ATP13A3 (ATPase 13A3)
- AUTS2 (activator of transcription and developmental regulator AUTS2)
- AZGP1 (alpha-2-glycoprotein 1, zinc-binding)
- BCAT1 (branched chain amino acid transaminase 1)
- BDH1 (3-hydroxybutyrate dehydrogenase 1)
- CA12 (carbonic anhydrase 12)
- CCNA2 (cyclin A2)
- CD44 (CD44 molecule (IN blood group))
- CD48 (CD48 molecule)
- CDKN2A (cyclin dependent kinase inhibitor 2A)
- COMT (catechol-O-methyltransferase)
- CYTIP (cytohesin 1 interacting protein)
- DCTD (dCMP deaminase)
- DDX21 (DExD-box helicase 21)
- DENND2D (DENN domain containing 2D)
- ECPAS (Ecm29 proteasome adaptor and scaffold)
- EIF1AX (eukaryotic translation initiation factor 1A X-linked)
- ELF3 (E74 like ETS transcription factor 3)
- EMP1 (epithelial membrane protein 1)
- ENG (endoglin)
- EPCAM (epithelial cell adhesion molecule)
- ESR1 (estrogen receptor 1)
- ESRP1 (epithelial splicing regulatory protein 1)
- FABP5 (fatty acid binding protein 5)
- FERMT1 (FERM domain containing kindlin 1)
- FHL2 (four and a half LIM domains 2)
- FXYD5 (FXYD domain containing ion transport regulator 5)
- GAD1 (glutamate decarboxylase 1)
- GALNT7 (polypeptide N-acetylgalactosaminyltransferase 7)
- GART (phosphoribosylglycinamide formyltransferase, phosphoribosylglycinamide synthetase, phosphoribosylaminoimidazole synthetase)
- GATAD1 (GATA zinc finger domain containing 1)
- GJA1 (gap junction protein alpha 1)
- GPR171 (G protein-coupled receptor 171)
- GPX2 (glutathione peroxidase 2)
- GRIA2 (glutamate ionotropic receptor AMPA type subunit 2)
- GRWD1 (glutamate rich WD repeat containing 1)
- HDDC2 (HD domain containing 2)
- HGD (homogentisate 1,2-dioxygenase)
- HMGCS2 (3-hydroxy-3-methylglutaryl-CoA synthase 2)
- HPGD (15-hydroxyprostaglandin dehydrogenase)
- ID4 (inhibitor of DNA binding 4)
- IGF1 (insulin like growth factor 1)
- IGL (immunoglobulin lambda locus)
- IL1RN (interleukin 1 receptor antagonist)
- IL2RA (interleukin 2 receptor subunit alpha)
- INPP1 (inositol polyphosphate-1-phosphatase)
- ITGB5 (integrin subunit beta 5)
- KANK1 (KN motif and ankyrin repeat domains 1)
- KEAP1 (kelch like ECH associated protein 1)
- KLK10 (kallikrein related peptidase 10)
- KLK11 (kallikrein related peptidase 11)
- KLK6 (kallikrein related peptidase 6)
- KRT13 (keratin 13)
- KRT18 (keratin 18)
- KRT23 (keratin 23)
- LAMC1 (laminin subunit gamma 1)
- LEPR (leptin receptor)
- LGALS3BP (galectin 3 binding protein)
- LPL (lipoprotein lipase)
- LRIG1 (leucine rich repeats and immunoglobulin like domains 1)
- MAD2L1 (mitotic arrest deficient 2 like 1)
- MAFF (MAF bZIP transcription factor F)
- MAPK13 (mitogen-activated protein kinase 13)
- MAST4 (microtubule associated serine/threonine kinase family member 4)
- MBNL1 (muscleblind like splicing regulator 1)
- MCCC2 (methylcrotonyl-CoA carboxylase subunit 2)
- MECOM (MDS1 and EVI1 complex locus)
- MSLN (mesothelin)
- MSMB (microseminoprotein beta)
- MYB (MYB proto-oncogene, transcription factor)
- MYC (MYC proto-oncogene, bHLH transcription factor)
- MYOF (myoferlin)
- MYRF (myelin regulatory factor)
- NAT10 (N-acetyltransferase 10)
- NBN (nibrin)
- NSD2 (nuclear receptor binding SET domain protein 2)
- P4HTM (prolyl 4-hydroxylase, transmembrane)
- PAK2 (p21 (RAC1) activated kinase 2)
- PEA15 (proliferation and apoptosis adaptor protein 15)
- PFDN2 (prefoldin subunit 2)
- PFDN4 (prefoldin subunit 4)
- PKP4 (plakophilin 4)
- PLAC8 (placenta associated 8)
- PLBD1 (phospholipase B domain containing 1)
- PLOD3 (procollagen-lysine,2-oxoglutarate 5-dioxygenase 3)
- POGK (pogo transposable element derived with KRAB domain)
- POLE2 (DNA polymerase epsilon 2, accessory subunit)
- PPARG (peroxisome proliferator activated receptor gamma)
- PSAT1 (phosphoserine aminotransferase 1)
- PTBP3 (polypyrimidine tract binding protein 3)
- PTGIS (prostaglandin I2 synthase)
- PUF60 (poly(U) binding splicing factor 60)
- PXMP2 (peroxisomal membrane protein 2)
- QDPR (quinoid dihydropteridine reductase)
- RAB25 (RAB25, member RAS oncogene family)
- RCN1 (reticulocalbin 1)
- RPIA (ribose 5-phosphate isomerase A)
- SCUBE2 (signal peptide, CUB domain and EGF like domain containing 2)
- SERPINA1 (serpin family A member 1)
- SIAH2 (siah E3 ubiquitin protein ligase 2)
- SLC27A2 (solute carrier family 27 member 2)
- SLC35F2 (solute carrier family 35 member F2)
- SLC7A11 (solute carrier family 7 member 11)
- SLCO4A1 (solute carrier organic anion transporter family member 4A1)
- SMAGP (small cell adhesion glycoprotein)
- SORBS2 (sorbin and SH3 domain containing 2)
- SORL1 (sortilin related receptor 1)
- SOX17 (SRY-box transcription factor 17)
- SPRR3 (small proline rich protein 3)
- SPRY2 (sprouty RTK signaling antagonist 2)
- SRC (SRC proto-oncogene, non-receptor tyrosine kinase)
- SRI (sorcin)
- ST7 (suppression of tumorigenicity 7)
- STC2 (stanniocalcin 2)
- STEAP1 (STEAP family member 1)
- SYNJ2 (synaptojanin 2)
- TACSTD2 (tumor associated calcium signal transducer 2)
- TARBP1 (tRNA guanosine 2 -O-methyltransferase TARBP1)
- TFF1 (trefoil factor 1)
- TJP2 (tight junction protein 2)
- TLCD3A (TLC domain containing 3A)
- TM4SF1 (transmembrane 4 L six family member 1)
- TMPRSS4 (transmembrane serine protease 4)
- TP53 (tumor protein p53)
- TTC39A (tetratricopeptide repeat domain 39A)
- UBE2C (ubiquitin conjugating enzyme E2 C)
- UMPS (uridine monophosphate synthetase)
- VWF (von Willebrand factor)
- XBP1 (X-box binding protein 1)
- XIST (X inactive specific transcript)
- YWHAE (tyrosine 3-monooxygenase/tryptophan 5-monooxygenase activation protein epsilon)
- ZBTB38 (zinc finger and BTB domain containing 38)

Set: LJP008 HT29 24H-belinostat-10
